MG-262
Homo sapiens, DSigDB

Evidence: expression signature from Connectivity Map microarrays

Down in MCF7 cells (407):
ABHD10, ACKR3, ACOT1, ACOT2, ACOX3, ACTR5, ACYP1, ADCY1, ADCY9, AGR2, AKT1, AMACR, AMD1, AMIGO2, ANXA9, AP1S2, ARB2A, ARID5B, ARMCX1, ASF1B, ASPM, ASTE1, ATG9A, ATP2A3, ATP5MC1,
AURKB, B3GALNT1, B3GNT2, BBS10, BRINP3, BUB1, C11orf71, C16orf95, C1GALT1C1, C1QTNF3, C1QTNF3-AMACR, C6orf120, CA2, CACNG4, CALM1, CALM2, CALM3, CAMK2N1, CANT1, CAV1, CBX7, CCNA2, CCNE1, CCNE2, CCNF,
CCP110, CD24, CD9, CDC42EP4, CDCA3, CDCA8, CDH1, CDK1, CDK2, CDKN2C, CEBPD, CENPB, CENPC, CENPI, CETN3, CITED2, CLDN3, CLIC3, CLN5, CMC4, COA3, COX16, CPM, CREB3L2, CREBL2,
CRIP2, CSTF1, CSTF2T, CTDSP1, CXCL12, CYP1B1, DACH1, DAG1, DAZAP2, DDAH1, DEGS1, DHRS1, DHRS11, DIDO1, DIPK1A, DKK1, DLGAP5, DPM3, DUT, E2F8, ECHDC3, EFEMP1, EFNA1, EFNB2, EGLN1,
EGR3, EHD1, EID1, EIF4E, EIF4EBP2, ELL3, ELOVL2, ELOVL6, EMP2, ENC1, ENDOD1, ENSA, EPB41L1, ERBB2, ERCC6L, ERLIN2, ESPL1, ESRP2, ETAA1, EXTL2, FAM111A, FANCL, FBXL5, FBXO16, FBXO5,
FEN1, FOXRED2, FRAT1, FRAT2, FUT9, FZD2, GABPB1-IT1, GATA3, GDPD3, GEMIN4, GEMIN6, GHR, GINS1, GJA1, GJA9, GJA9-MYCBP, GMNN, GOLGA1, GPR19, GPR37, GREB1, GTF2H5, GTSE1, H1-10, H1-2,
H2AC11, H2AC12, H2AC13, H2AC15, H2AC16, H2AC17, H2AC18, H2AC19, H2AC6, H2AJ, H2AX, H2BC10, H2BC12, H2BC12L, H2BC21, H2BC4, H2BC5, H2BC6, H2BC7, H2BC8, H2BC9, H3C10, H4C1, H4C11, H4C12,
H4C13, H4C14, H4C15, H4C16, H4C2, H4C3, H4C4, H4C5, H4C6, H4C8, H4C9, HES1, HEY2, HILPDA, HMGB2, HMGB3, HMGN3, HNRNPD, HNRNPH2, HOXA5, HOXC6, IQSEC1, IRF2, IRS1, IRX5,
JADE2, JAK2, JUNB, KANK2, KAT2B, KCNJ3, KIF15, KIF22, KIF2C, KIFC1, KLF10, KNOP1, KRIT1, KYNU, LCMT2, LIMA1, LINC00115, LOC100505991, LOC100996724, LOC100996761, LPCAT4, LRFN4, LSM2, LSM7, LTBP3,
LYPD3, LYSET, MAN1A1, MANEA, MANSC1, MARCKS, MAT2A, MCAM, MCM10, MDC1, MEIS1, MEN1, MEPCE, MGAT2, MGP, MINDY2, MKI67, MMACHC, MPPED2, MRPS14, MSH6, MT1X, MT2A, MTMR4, MUC1,
MYBL1, MYCBP, MYH10, NASP, NAT1, NCALD, NCAPD2, NCAPH, NFIB, NME3, NOTCH2, NPY1R, NR2F2, NREP, NRP1, NUDT21, NUDT6, OBSL1, OGG1, OLFM1, OPN3, OR7E14P, OSGEPL1, P2RY2, PAGR1,
PATZ1, PCDH9, PCNA, PCP4, PDE4DIP, PEX11A, PEX11B, PGRMC2, PIGC, PIGV, PIK3R1, PIP4K2B, PKIA, PLK4, POLE2, POLR1G, POLR2K, POLR2L, PP14571, PRMT2, PRP4K, PRR15L, PSMB10, PSRC1, PURA,
RAB23, RAB26, RAD51AP1, RBX1, RDX, RIMS3, RLN2, RNFT2, RPA3, RPL36A-HNRNPH2, RTL8C, RWDD2A, SATB2, SCAMP4, SDC2, SDC4, SEL1L2, SEMA3C, SEMA4C, SEPHS1, SF3B5, SHCBP1, SKP2, SLC11A2, SLC19A2,
SLC27A3, SLC2A4RG, SLC35A5, SLC39A8, SLC5A6, SLC61A1, SLC6A14, SLC7A6, SLF2, SNRNP35, SOX3, SOX4, SPA17, SPANXA1, SPANXA2, SPANXB1, SPANXC, SPANXD, SPC25, SPTSSA, SSBP2, ST14, ST6GALNAC4, STC1, SULF1,
SUOX, SUSD4, SYNJ2BP-COX16, TACC3, TACSTD2, TAF5, TAF6L, TAF9B, TBX2, TCF7L2, TDRD7, TFDP1, TFPI, TGFB3, TGFBR2, TGIF2, THOC6, TM9SF1, TMEM14A, TMEM168, TMEM187, TMEM80, TMEM9B, TMPO, TMT1A,
TMX4, TNS3, TPBG, TRAM2, TRIM45, TRIM52, TRMU, TSPAN4, TTI1, TTI2, TTK, TUBB, TUBD1, TUBGCP5, UBR7, UBTF, UGCG, VANGL1, VAV3, VSIG10, WEE1, YWHAH, ZBED8, ZBTB14, ZDHHC4,
ZMYM3, ZMYM6, ZNF174, ZNF395, ZNF467, ZNF512B, ZNF573

Up in MCF7 cells (312):
HSPA1A, LARP6, DCUN1D2, SLC38A7, CARS1, MCL1, N4BP2L2, PROCR, INHBE, GPATCH3, SNORD45C, NES, SEL1L3, MRPS31P5, NHLH2, TSPYL2, TTC1, VLDLR, HRK, GABPB1, STK17A, FAS, UBC, CAMK2G, BAG3,
NPIPB5, HSPA4L, SIK1, AZIN1, PSME4, CSRP2, SLC7A11, SYNM, ANKRD11, MIR612, NPIPA7, CDC40, IER5, IFRD1, ZRSR2, ATG14, GARS1, RALGAPB, TNFRSF10B, FXR1, HMGCR, RND1, TXNIP, PCK2, FOSL1,
GABARAPL1, MKNK2, KLHL25, TMEM97, CASP7, ABHD4, MEF2A, FUT1, ZNF189, ARHGAP45, CALCOCO2, PCYT1A, HERPUD1, BIN1, SQSTM1, CEBPB, SPECC1L, FBXO42, HMGCS1, STYK1, VEGFA, ADPRM, PELO, PHTF1, HBEGF,
SLC39A14, CAMSAP1, SLC8B1, ITGA5, CSNK2A2, RDH11, MORC4, CEBPG, LARP4, AEN, BTN2A1, DNAJA1, KIF3C, UBR2, MAP1LC3B, NFE2L1, CCNT2, C1S, CSRNP2, PPP1R12A, ATF7IP2, KDM6A, MAFF, KLF4, NPIPA2,
RB1CC1, LINC00273, SH2B3, HSPA4, MTF1, PHGDH, BHLHE40, DDIT4, TNPO1, TRIM2, EIF1, GPX3, ADORA2B, RNF41, DNAJB6, RNF216, RBM41, PPM1E, DNAJC2, TNKS, CTH, S100P, APOBEC3A, SLC1A4, SLC5A3,
ULBP2, TULP3, ABHD3, MAP1B, DIP2C, PPP1R15A, PUS3, MIR22, THAP9-AS1, MIR3190, PYROXD1, EIF5, PRKAB1, P4HA2, BMP7, NEAT1, DDIT3, TMEM268, CCNB1IP1, JUN, ZFAND5, LDLR, CHORDC1, PPP4R3A, SMOX,
NKRF, SNORD45A, STC2, ID3, IL15RA, PMAIP1, TSC22D3, ATXN1, SH3BGR, TBC1D15, LGALS8, AMOTL2, HSD17B7, NOTCH1, MRPL18, RIOK3, LPIN1, NDRG1, TNFSF9, CHAC1, SNHG17, MIR22HG, XPC, GTPBP2, ATF3,
CDKN2AIP, BRF2, SNX3, GOLGA6L3P, DUSP2, BTG2, CD55, ME1, NUPR1, PFKFB3, GOT1, TPP1, AKR1C2, LOC101060429, CCDC59, ERCC8, ETS2, ID1, KLHDC10, ADCY7, HSPA13, RCAN1, MAU2, GOLGA6L5P, DNAJB2,
LOC613037, UBFD1, SPSB1, GRB10, RGS2, LRIF1, CLIC4, UBXN4, CRYBB2, SCD, DNAJB4, MICB, SLC25A36, B4GALNT1, SQOR, HSPH1, PSPH, PRKD2, GOSR2, THSD1, MARS1, DUSP1, AHSA1, MIR3191, BRAP,
APOBEC3A_B, UBE2H, CDKN1A, NFIL3, GADD45A, MAFG, MOCOS, CRYBB2P1, LMO4, GOLGA6L4, SNORD45B, GOLGA6L10, LMAN2L, CLK1, GOLGA6L9, BRD2, DOK2, BBC3, NPIPB4, ZCCHC8, NPIPA1, ARHGEF2, PALLD, BTN2A2, DLX2,
TES, TRIB3, GCLM, SIK3, NPIPA8, MDM2, SERPINH1, IQCB1, ADAM17, ASNS, DCTN4, SAT1, PGF, KDM4A, TIGAR, HMOX1, SLC7A1, SHMT2, GABARAPL3, HSPA6, ZNF195, PRNP, GDF15, MTHFD2, PRRC2C,
OSBPL1A, SLC12A7, NPIPB11, AKR1C1, NIBAN1, TMEM135, TXNL4B, MIA2, KATNB1, KCMF1, CPEB1, BMP4, NPIPA5, TXNRD1, OSGIN1, ZNF473, PKD1P1, CACYBP, CYFIP2, UNC5B, ZNF408, TMEM39A, NPIPB3, FYN, PKD1,
MPHOSPH10, DNAJB1, TMEM161A, UNKL, KCNG1, FDXR, NPIPA3, MTO1, RABGGTB, ATP2C1, HSPA1B, ENGASE

Down in PC3 cells (360):
PTX3, TSPAN15, OTULINL, TMEM63A, MAST4, ZNF365, TNS3, LMNB1, H2AC6, YWHAH, F8A1, ANKRD46, FZD4, SERPIND1, NR2F2, ZMYND8, HK2, TGFBR2, OVOL2, RREB1, AGR2, PIGL, IRF2, KIF15, ESRP1,
TUBGCP5, RIOX2, B3GNT2, PSRC1, KRT19, FZD8, COX20, DCAF8, SMAD6, TBL1X, PRRC2A, BRD3OS, F2RL1, EFNA1, BHLHE41, UBTF, NCALD, RAB20, SAC3D1, PEX11B, BORA, DAG1, ZNF623, GJB3, PLPP3,
GUCY1A1, SUOX, CENPF, MTCL1, HOXA11, F8A3, HOXA9, PPARG, H1-10, BNC2, EMP1, AKAP1, HAS2, CHST2, ADORA2B, ERLIN1, HOXA5, WDR6, KANK1, H3C10, RNASE4, FADD, PHC2, MAP2K6, FAM86C1P,
FBXO16, ST3GAL1, BCL2A1, IRS1, ITGBL1, KRT15, FAM86B2, GALNT11, CAV2, CDCA4, SLC25A13, CHST7, FBXL5, AHNAK, MZF1, GALNT12, NSMCE4A, FBXO5, CD59, KIFC1, KRT75, ZC3H4, NR3C2, ELL3, AHNAK2,
SLC61A1, DUSP5, SMAD3, HILPDA, DHRS1, SLC20A1, ESRP2, SLC35D1, NDST2, C11orf68, GTSE1, SHROOM2, ZNF395, HGSNAT, GSPT2, FAM86DP, RIN2, GRPR, MTSS1, PIGV, SERPINB1, DUSP6, PBX1, C1QTNF3-AMACR, LIMA1,
TOP2A, SPRY1, TMEM223, HMMR, ZBTB14, SNAI2, MLPH, TIAM1, C2CD2, NNMT, DLEU1, FGFBP1, EPB41L4B, BOLA1, DPM3, SLC11A2, CLDN3, PDP1, RUNX1-IT1, LOXL1, ADGRF1, HMGA2, ADRB2, P2RY2, ZNF512B,
VPS37A, AURKB, SOX13, ZHX3, OXSM, CDC25B, ZBED8, PDGFA, SCO2, CCND1, LIF, H2BC21, SUGP2, PIAS3, SETD6, HOXB13, ETV1, TRIM14, IL33, GPRC5C, PIP4K2B, PPP1R3D, SYNJ2, GSE1, TCF4,
UBL4A, SMYD2, SKP2, FOXA2, ACYP1, FAM86B1, BCL3, HOXA10, PLAU, HOXA10-HOXA9, ADARB1, GLI3, PIGC, WDR5B, ZFP36L2, SLC2A10, LPAR6, NREP, MED24, KIF20A, PYCARD, C1GALT1C1, MCM3AP-AS1, NT5C1B-RDH14, SOX9,
PLEC, MSL1, PATZ1, GRHL2, SPTSSA, NR2F1, SYBU, SPRY2, LYSET, ZBTB18, LPAR1, ENDOD1, SLC25A12, INHBB, LRFN4, BCAR3, CTDSP1, DEPDC1, PALMD, JADE2, ZNF839, ZMYM3, FPGT, CCDC85B, VDR,
SEPTIN8, STX1A, MAT2A, ERBB3, IER2, ARID1A, CCNF, TRIM52, ENC1, PCYOX1L, IFIT1, TNFRSF11A, MTARC1, BHLHE40, EEF2KMT, TRIB2, ESPL1, KMT5B, TDP1, VEZF1, PPFIBP1, IFIT5, RHOBTB1, NRP1, PGRMC2,
ATF5, TRAM2, DUSP7, HIVEP2, PECAM1, ZNF652, KLF6, GAS2L1, SLC26A2, PDGFRA, ZNF302, RSAD1, MIR196B, KPNA2, FAM86FP, MCAM, MEN1, PPM1H, ZNF22, PRMT2, NFIB, CXADR, FZD2, RDH14, F8A2,
ASPM, ANP32A, MAGEF1, SDC1, TCF7L2, ASTE1, AURKA, MEAK7, PHLPP1, FJX1, LPCAT1, PTGFR, ZCCHC24, FOXA1, BBS10, KANK2, CDC7, SLC2A1, PHLDA1, C2orf68, HMGCL, PURA, LOC730101, MMACHC, E2F5,
PUDP, PTHLH, TMT1A, IMP3, DUSP4, CARD10, ROR1, ZNF248, IVD, JRKL, HES1, INTS5, OSGEPL1, CCNG2, IL10RB, HMGB3, IER3, KLHL9, MNT, AMACR, BCL7A, NEFL, VANGL1, SERTAD2, FOSL1,
MARCKS, LRRC37A3, TRIOBP, TMEM187, PRR16, ARL6IP5, C1QTNF3, TENM4, KLF10, FAM111A, TSEN2, OXLD1, MAPKAPK5-AS1, LRRC20, MALL, RANBP6, TMEM158, LIPT1, ZNF33B, SIX2, TIMM9, PLK1, ABI3BP, MKI67, CBX7,
COL5A2, PSD3, H1-0, GTF2H2B, SLC25A15, CREBZF, LOC100505991, C6orf120, PLA2G7, MRPL34

Up in PC3 cells (320):
ABHD3, ABHD4, ABTB2, ACBD3, ADAMTS1, ADCK2, ADM, AHCYL2, AHSA1, AKAP17A, ALDH2, ALOXE3, AMIGO2, ANKLE2, ANKRD11, ANKRD12, ANXA1, ARG2, ARHGAP5, ARK2N, ASNS, ATF3, ATF4, ATG101, ATP2C1,
ATP6V1C1, ATP6V1G1, AZI2, AZIN1, BAG3, BAMBI, BID, BRAP, BRD2, BRF2, BTG3, C3orf52, CACYBP, CAP2, CARS1, CASP7, CCDC59, CCN2, CDC42EP3, CDC6, CDKN1A, CEBPG, CEMIP2, CEP76, CHAC1,
CHORDC1, CHRNA5, CHST11, CLIC4, CLK1, CLU, CNOT4, CPEB3, CRYAB, CSGALNACT2, CSRP2, CTH, CXCL1, CXCL2, CXCL3, CXCL8, CYP2B6, CYP2B7P, CYP39A1, DCLRE1B, DCUN1D2, DDIT3, DDIT4, DFFA, DLX2,
DMRT1, DNAJA1, DNAJB1, DNAJB2, DNAJB4, DNAJB6, DNAJB9, DNAJC24, DOCK10, DTL, DUSP1, DUSP2, EAF2, EFNB2, EIF2AK3, EIF5, ENGASE, EPS15L1, FKBP4, FOS, FXR1, GABARAPL1, GABARAPL3, GADD45A, GADD45B,
GCC1, GCLM, GDF15, GINS3, GLA, GOSR2, GPATCH3, GPHRA, GPHRB, GPN1, GPRC5A, HERPUD1, HIBCH, HIKESHI, HMGCS1, HMOX1, HSD17B7, HSP90AB1, HSPA1A, HSPA1B, HSPA1L, HSPA4, HSPA4L, HSPA6, HSPB1,
HSPB8, HSPH1, ICAM1, ID3, IER5, IFRD1, IL11, IL17RB, IL33R, IL7R, INSIG1, IP6K2, ISL1, ITSN2, JMJD6, JUN, KCNJ2, KCTD5, KDM2A, KDM5A, KDM6A, KIN, KLHL25, KRT6A, KRT6B,
KRT6C, LARP4, LDLR, LGSN, LHX2, LIPG, LOC101060321, LOC101060389, LRIF1, MAFF, MAFG, MALT1, MAP1LC3B, MARCHF5, MARS1, MBNL2, MBOAT7, MCL1, MDM2, MERTK, MICA, MICB, MIR612, MLF1, MMP1,
MMP10, MMP16, MORC4, MRPL18, MSX1, MTHFD2, MUM1, MYO10, NAA16, NCF2, NEAT1, NECAP2, NFE2L2, NIBAN1, NKRF, NOTCH1, NUCB1, NUDC, NUDT4, NUDT4B, NUPR1, NXF1, OASL, OSBPL1A, OSBPL3,
OXTR, P4HA2, PAQR3, PCK2, PDZD2, PEA15, PELI1, PGCKA1, PGF, PHF8, PLAUR, PLOD2, PMAIP1, POP1, PPID, PPP1R15A, PPP2CB, PRKD1, PRKD2, PRNP, PRR13, PRRG4, PSAT1, PUS3, RAB11FIP1,
RAI2, RANGAP1, RBM25, RBM48, RFPL2, RIOK3, RND1, RNF216, RNMT, RSL1D1, RUNX3, RUVBL2, S100P, SAR1A, SAT1, SCD, SEC24A, SEC24D, SENP5, SERPINH1, SIAH2, SLBP, SLC12A7, SLC1A3, SLC1A4,
SLC3A2, SLC7A1, SLC7A11, SLC7A5, SLC8B1, SMC4, SMOX, SNAP23, SNAPC1, SNORA29, SORBS1, SOS1, SPATS2, SPHK1, SPTLC2, SQSTM1, ST13, ST3GAL6, STAM, STC2, STIP1, TBC1D3, TBC1D3C, TBC1D3F, TBC1D3H,
TBX3, TCEAL9, TCF7L1, TCP1, TENT5A, TMEM135, TMEM47, TMEM97, TNFSF9, TPST2, TRA2B, TRIM16, TRIM26, TSC22D3, TSPYL2, TUFT1, TXNL4B, UBBP1, UBBP2, UBBP4, UBC, UBE2D1, UBR2, UGDH, ULBP2,
USPL1, WHRN, XBP1, YRDC, YTHDC1, ZBTB43, ZC3H12A, ZC3HAV1, ZCCHC14, ZCCHC8, ZFAND5, ZFP36, ZFYVE9, ZNF106, ZNF227, ZNF277, ZNF394, ZNF430, ZNF473, ZNF804A
